Gene list: Genes Up-Regulated In HttQ74 Changed Genes After 1 D Of Induction In PC12 Cells GSE10581
Species: Mus musculus
Database: Enrichr library HDSigDB Mouse 2021
Study: GSE10581
Set type: gene signatures collected for Huntington's disease research
Resource: https://www.hdinhd.org/

Genes (20):
- Acy3 (aminoacylase 3)
- C9 (complement component 9)
- Cald1 (caldesmon 1)
- Ccl7 (C-C motif chemokine ligand 7)
- Hormad2 (HORMA domain containing 2)
- Hoxa11 (homeobox A11)
- Hoxb13 (homeobox B13)
- Hoxb5 (homeobox B5)
- Hoxc10 (homeobox C10)
- Mfge8 (milk fat globule EGF and factor V/VIII domain containing)
- Mgst3 (microsomal glutathione S-transferase 3)
- Mpv17 (MpV17 mitochondrial inner membrane protein)
- Nid2 (nidogen 2)
- Nnmt (nicotinamide N-methyltransferase)
- Pde9a (phosphodiesterase 9A)
- Rgs2 (regulator of G-protein signaling 2)
- Slc9b1 (solute carrier family 9, subfamily B (NHA1, cation proton antiporter 1), member 1)
- Tmem121b (transmembrane protein 121B)
- Tmem74 (transmembrane protein 74)
- Tpbg (trophoblast glycoprotein)
